# IER5

Organism: Homo sapiens
Source: CM4AI KOLF21J CRISPRi Gene Perturbation Atlas, Harmonizome

Up-regulated genes (264):
A1CF ABCA4 ACACA ACKR3 ACOX2 ACTR3C ADGRG1 ADH6 ADRA2B AGBL4 ALLC AMBP ANGPTL5 ANKRD55 ANXA9 APOC2 ARMC12 ARX ATM B3GNT6 BAHCC1 BANK1 BDP1 BHLHA9 BIRC3
BLNK BMP5 BPIFB1 C10orf71 C11orf91 C16orf78 C17orf58 C1QL3 C1QTNF9B C2orf80 CALCA CAPN8 CATIP CCDC154 CCDC198 CCDC38 CCDC83 CCDC9B CCL18 CCL22 CCP110 CD22 CD68 CD8B CDC20B
CDCA4 CDH19 CEACAM16 CELA3B CEND1 CFHR5 CIAPIN1 CMTM2 CPA2 CPLX4 CSDC2 CSF3R CX3CL1 CYP4F22 DBX2 DDX43 DISC1 DLK1 DMRTC1B DNAJC2 DNMT3L DOC2B DPP9 DTWD1 DUSP6
ECH1 EDDM3A ELF4 ELL ELOVL3 ENPP3 ENTHD1 ENTPD3 EPB42 EREG ERFL ERICH4 EVPL EZHIP F7 FAM181B FAM209A FAM240C FAM246C FBXO46 FGF22 FOXQ1 FXYD3 GALP GAS6
GATA2 GBX1 GGN GLI2 GMPPB GP2 GPBAR1 GPR161 GPR6 GPT GRIN3B GRP GSTT2 GTF3C3 GZMM H2BW2 HAMP HAS1 HELZ HERC3 HIGD1A HNF4A HRH2 IGFL3 IL1B
IL23R IL6 IQCN ISLR2 ITGA2 KCNA5 KCNJ9 KCNK7 KCNK9 KCNN4 KLHL34 KLK15 LAMP3 LEP MAG MAGIX MEDAG MGAT3 MLIP MOBP MPP4 MRAP MRPL47 MRPS14 MS4A13
MYF6 MYH7 MYOCOS NACA2 NASP NCAPD2 NELL1 NIM1K NLRP3 NMBR NNMT NPM1 NR3C2 NRIP2 NRSN1 NT5C1A NT5C1B NUCB2 OAZ1 OPRL1 OR14A16 OR2L8 OR52P1 OR56A1 OR56A3
OR9Q1 OSBPL6 P2RX3 P2RX6 PAX6 PCDHA1 PCDHA7 PCDHAC1 PCDHAC2 PDC PGR PILRA PLEK2 PLEKHA1 PNLIPRP1 POM121C POM121L2 POPDC2 POTEF PRICKLE4 PRR4 PTGS1 PVRIG R3HDML RAN
RASL10A RGSL1 ROS1 RRAS RTN4RL1 SAMD1 SAMM50 SEPTIN12 SFTPB SGCG SH2B1 SHISA7 SHOX SLC25A34 SLC26A4 SLC28A3 SLC43A3 SLC6A2 SLC9A1 SPATA22 SPATS2 SPDEF SPDYE2B SPINK13 SPMIP9
SPOCK2 SRARP SRM SSR2 STXBP2 SULT6B1 SYT15 TACR2 TAF2 TAS2R10 TAS2R13 TAS2R31 TBC1D26 TBC1D32 TBX6 TGFBR2 TGM4 TGM6 THEMIS TMEM179 TMEM184A TMEM191B TMEM61 TNPO1 TPPP2
TSPAN16 TTLL13 TWIST1 TXNDC9 UBA7 UCP1 UPK1A WDFY4 WDR11 ZBBX ZNF212 ZNF593OS ZNF831 ZNF843
